Organism: Mus musculus (genes given as human orthologs)
Source: ChEA3 benchmark signatures
Content: genes that go up after a single transcription factor is knocked out, knocked down or overexpressed (GEO study)

Genes (220):
ACP3, ACSL5, ACTB, AHSA2P, ALOX5AP, ANAPC13, ANP32B, ANXA1, ANXA2, ANXA3, ARHGDIB, ARL6IP4, ARRB2, ATG2B, ATP6V1D, BAZ1A, BCAT2, BNIP3, BNIPL, BRD4, C3, C5AR1, CALM1, CAMP, CAP1,
CCN3, CCT6A, CD177, CD24, CD300LF, CD47, CD52, CDC123, CDC42BPG, CEACAM1, CENPV, CEP135, CITED2, CIZ1, CKAP4, CLN5, CLPTM1L, CLTA, CNDP2, CPSF1, CSTB, CWC15, CXCR4, CYBB, DGAT1,
DHX9, DOK3, DSTN, EI24, EIF3I, EIF4A3, EIF5, EIF5A, ELANE, ERH, ETFA, FAM107B, FAM117A, FBXL14, FLNA, GABARAP, GAPDH, GDPGP1, GFI1, GINS2, H1-0, H1-4, H2AZ1, H2BC13, H3-3B,
H3C10, H3C2, H4C3, HMGB2, HNRNPK, HSD11B1, HSPD1, IDH1, IFI27, IFT140, IGSF6, IL17RA, IL1R2, INHBA, ITGB2, JUN, KIF20A, KMT2D, KNSTRN, KPNA2, LAGE3, LCN2, LCP1, LDHA, LILRB4,
LRG1, LRRFIP2, LTF, LTV1, MARVELD1, MCEMP1, MCM7, MDH2, MDM2, MGST2, MMP8, MPEG1, MPO, MSN, MSRB1, MXI1, NCF1, NCF2, NCF4, NDC80, NDUFAF2, NDUFB7, NFE2L2, NPEPPS, NREP,
NUCKS1, NUCLEOLIN, NUDT1, OIP5, OLFM4, OST4, PAIP2, PARL, PARVG, PET100, PFN1, PGD, PGLYRP1, PGM3, PHF12, PHPT1, PIGQ, PKM, PLA2G6, PLCG2, PLIN2, PNPLA7, POLR1HASP, PRAM1, PRDX5,
PROM1, PRPF19, PSMB4, PSMC3, PSMD14, PSTPIP1, PTGS1, PTMA, PYGL, RAD17, RAMAC, RANBP9, RFLNB, RHOB, RHOU, RNASEH2C, RPIA, RPL21, RPL31, RPS17, RPS28, RPSA, S100A11, S100A4, S100A6,
S100A8, S100A9, SASH3, SAT1, SCP2, SELENOP, SETDB1, SF3A3, SH3BGRL3, SHISA5, SLC2A3, SMARCA5, SMG7, SNHG3, SNRK, SNX18, SORL1, SURF4, TBC1D8, TGFBI, TIGD3, TMEM154, TMEM234, TMEM245, TMEM40,
TMSB4X, TNK2, TRAPPC11, TRUB2, TUBA1A, TUBA1B, TUBA4A, TUSC1, TYW5, UBALD2, UBAP2, UBE2C, UCHL5, VAMP8, VASP, VCP, YWHAZ, ZFP91, ZNHIT1, ZWILCH

Experiment: DOT1L DELETION MOUSE GSE25911 CREEDSID GENE 455 UP
